Organism: Mus musculus
Source: Enrichr library HDSigDB Mouse 2021
Set type: gene signatures collected for Huntington's disease research
Resource: https://www.hdinhd.org/

Genes (22):
- Bid (BH3 interacting domain death agonist)
- Dlg1 (discs large MAGUK scaffold protein 1)
- Dmap1 (DNA methyltransferase 1-associated protein 1)
- Eef1d (eukaryotic translation elongation factor 1 delta)
- Eif3c (eukaryotic translation initiation factor 3, subunit C)
- Hrh3 (histamine receptor H3)
- Icmt (isoprenylcysteine carboxyl methyltransferase)
- Ift25 (intraflagellar transport 25)
- Immt (inner membrane protein, mitochondrial)
- Lmbrd1 (LMBR1 domain containing 1)
- Magi1 (membrane associated guanylate kinase, WW and PDZ domain containing 1)
- Meig1 (meiosis expressed gene 1)
- Mrpl24 (mitochondrial ribosomal protein L24)
- Mvk (mevalonate kinase)
- Ndufb4 (NADH:ubiquinone oxidoreductase subunit B4)
- Pcdhgc5 (protocadherin gamma subfamily C, 5)
- Pde7b (phosphodiesterase 7B)
- Rhbdf1 (rhomboid 5 homolog 1)
- Tmem41b (transmembrane protein 41B)
- Vti1a (vesicle transport through interaction with t-SNAREs 1A)
- Xrcc5 (X-ray repair complementing 5)
- Yipf5 (Yip1 domain family, member 5)

Set: Down-regulated Soluble Proteins In Striatum Of 5 Wk R6/2 Mice PXD004973
